# CPC002 PC3 24H-isorotenone-10.0

Organism: Homo sapiens
Source: Enrichr library LINCS L1000 Chem Pert
Set type: genes differentially expressed after treatment with a drug or compound
Resource: https://clue.io/

Up-regulated or higher (39):
ABCA4 ABHD2 ADCY2 ADH5 AK2 AKT1 AMOT AOAH AOX1 APEH ASIC2 ASPN ATG9A BIRC2 CASP1 CASP10 CCHCR1 CDKN2D CLN5 COLGALT2 CREB3L1 CRIM1 CTNNA1 DPT FAM149B1
FUT9 GHR GRN GTF2H3 HLTF IGHM NKAPD1 NOSIP PPIL2 RAP1GAP RFX5 RPP38 RUSF1 TM2D3

Down-regulated or lower (4):
BAIAP3, CAPG, CST6, SATB1
